Set: PDPK1 knockdown 96h MCF7
Species: Homo sapiens
Database: Enrichr library L1000 Kinase and GPCR Perturbations
Set type: genes differentially expressed after knockdown, knockout, mutation or overexpression of the named gene
Resource: https://clue.io/

Up-regulated or higher (300):
ABITRAM, ADAM18, ADAM20, ADAM5, ADAMTS20, ADNP2, AGAP2, AKT2, AMH, APOOL, ARFGAP1, ARMH3, ARVCF, ASIC1, ATAD3A, ATOH1, ATP8B4, ATXN2L, AZGP1, BMP8B, BTNL2, C14orf93, C2CD3, C2CD5, CACNA1A,
CADM4, CALML4, CALY, CAMSAP1, CASR, CASS4, CBX2, CCNB1IP1, CDH12, CDH18, CEACAM8, CEP135, CEP250, CFAP74, CFL1, CHRNE, CHRNG, CLDN11, CLOCK, CNKSR2, CNNM4, CNTNAP1, CRYBA2, CSN3, CTH,
CYP2A7P1, CYTH2, DBP, DDX52, DET1, DFFB, DHX9, DISC1, DIXDC1, DLG2, DLGAP1, DLGAP2, DLX6, DMWD, DNAAF1, DNAJA3, DOCK9, DRD5, DVL2, DYNC2I1, E2F2, ECH1, EDA, EFHD1, ELL,
EMSY, ENTPD7, EPHA5, ERC1, F8, FAM110D, FAM174B, FCAR, FCGR3B, FFAR3, FGF14, FGF17, FGF23, FMO4, FZD8, GABRG2, GABRR2, GAD2, GCNT4, GH1, GNA11, GPATCH3, GPR45, GPR63, GPT,
GRK4, GRM7, GSTA3, GSTZ1, GTPBP10, GZMM, HBD, HDAC5, HMHB1, HOXA10, HOXA7, IER3IP1, IFNA14, IFNB1, IFT38, IMPG2, INTS3, IRS1, KCNC2, KCNH1, KCNIP2, KCNS1, KHDRBS2, KIAA0319, KIAA1654,
KIF13A, KIF25-AS1, KIR2DL5A, KLHL1, KLHL35, KRT19P2, KRT35, KRT75, LAMP1, LILRA1, LINC00474, LINC01711, LOC100093698, LOC100287483, LOC100508797, LOC220077, LOC257152, LOC647070, MAPK8IP2, MAPK8IP3, MASP1, MBTPS1, MC2R, MEAK7, MEGF8,
MGC12488, MIP, MLC1, MMP10, MMP8, MPZL1, MS4A2, MTHFR, MTMR8, MTNR1A, MUC5AC, MYBPH, MYLK, MYO1B, NACA2, NADK, NAPG, NELFA, NENF, NKX3-1, NOTCH1, NPHP1, NPHP4, NRG2, NRIP2,
NUDT3, OAT, OR10H2, OR11A1, OR1D2, OR2H2, OR7C1, PADI4, PAK5, PAX4, PCDHA2, PDE1C, PEX5L, PIAS4, PIDD1, PLA2G6, PLAAT2, PLD2, PLEKHG3, PLEKHH3, PLSCR2, PMS2P4, POLR1F, POTEKP, POU3F1,
PPARD, PPP4R4, PPY2P, PRAMEF11, PRELID3A, PRKG2, PSG9, PTPRR, QTGAL, RAD52, RAP1GAP, RB1CC1, RBM26, RBMY2FP, RCN1, REG1CP, RFPL1S, RGS6, RHEB, RIGI, RNF40, RPA4, RPL11, RPL13A, RPL15,
RPL24, RPL3, RPL6, RPS6KA6, RSF1, RSPH14, RYR2, SCIN, SCN2B, SCNN1B, SEC14L3, SECISBP2, SERINC1, SETX, SIRT2, SLC22A13, SLC25A32, SLC25A4, SLC25A5, SLC35H1, SLC4A5, SLC5A4, SLCO1A2, SMG6, SMNDC1,
SMURF1, SNAPC2, SNCG, SNX24, ST8SIA5, STIM1, STK38L, STX17, STXBP5L, SUCO, SYNE1, SYT12, TAOK3, TAS2R14, TBC1D22A, TBX2, TBX6, TCF21, TCHH, TCP11L1, TFDP3, THRA, TIMM22, TM2D1, TMEM209,
TMEM212, TMEM53, TNK1, TRAPPC10, TREH, TRIM26, TSPO, TTLL1, USP33, WNT2B, WRNIP1, YIF1B, YJU2B, ZBTB7B, ZCCHC14, ZCWPW1, ZFP36, ZIC4, ZNF277, ZNF408, ZNF500, ZNF518A, ZNF76, ZNF771, ZZEF1

Down-regulated or lower (300):
ABHD17B, ABT1, ACAP2, ADAMTS8, AGGF1, AKAP11, ALAS2, ALDOC, ANGEL2, ANK1, ANP32A, APCS, APOLD1, APOM, ARHGEF5, ARL2BP, ARSL, ASB7, ATP2B3, ATP6V0A2, ATP6V1A, ATXN2, AUNIP, AURKC, BABAM2,
BMP2, BUB1, C3orf36, CALM1, CAPN11, CARF, CBL, CCDC134, CCDC57, CCL24, CCNE2, CD24, CD59, CDC25B, CDKN1A, CDR2, CDR2L, CEMIP2, CEP97, CGGBP1, CHRNB3, CLUHP3, CNGA3, CNOT9, COBLL1,
COX7A1, CPLANE1, CPOX, CREB1, CRIPT, CRKL, CTNNA2, CXCL2, CYB5R4, CYLC2, DCUN1D1, DMC1, DNAAF5, DNMT3L, DOC2B, DOCK5, DPEP2, DRAP1, DUSP10, E2F1, EDRF1, EEF2, ELOA2, EML4, EPB41,
EPOR, ETV3, EXOG, EXOSC9, FAAP24, FAM114A2, FBXO38, FBXO41, FBXW10B, FCMR, FLT3LG, FOXE3, FOXJ3, FOXP3, FRYL, FTSJ3, GABRA5, GADD45G, GAS2L1, GDF11, GFUS, GNA14, GNL3, GPR12, GPR19,
GPR68, GREB1L, GSDMD, GUCA1A, H2BC13, H3C11, HCRT, HES2, HLA-DQB1, HNRNPH1, HOMER2, HOXA6, HPSE2, IARS2, ICAM2, IKZF2, IL1RAP, ILK, ITGB4, JAK3, KANSL3, KCNC4, KIAA0509, KLHL20, KLK10,
KLRB1, KRT19, LBR, LCAT, LEPROTL1, LINC00312, LSM14A, LSM2, MAFK, MAK16, MAPKAPK2, MAPKAPK5-AS1, MAU2, MCPH1, MED25, METTL16, METTL3, MFAP3, MICA, MIF, MLLT10, MLX, MRE11, MREG, MRPS16,
MTA1, MTARC2, MTERF3, MTERF4, MTF2, MTNAP1, MTRR, MYOC, N4BP2L2-IT2, NAALADL1, NFRKB, NFU1, NIF3L1, NIPBL, NOP16, NOX4, NPIPB3, NPPA, NR2F6, NSL1, NUDT1, NUP153, NUP85, ONECUT1, OR3A2,
PCDH8, PCDHB11, PDGFB, PHEX, PIGF, PIGL, PIN1, PITPNC1, PITPNM3, PLAA, PLOD3, PLP2, PMCH, PMFBP1, POU3F4, PPBPP2, PPP1R12B, PRPS1L1, PRSS21, PRSS22, PSG3, PSMB1, PTCD1, PUS7, RAB22A,
RALB, RANBP1, RASA2, REN, RFC4, RFXAP, RGSL1, RIF1, RIPK1, RNF17, RNF34, RPIA, RPL23AP53, RPL36AL, RPN1, RPS14, RPS16, RPS19, RPS3A, RPS6, RREB1, RTEL1, RUBCN, S100A13, SARS1,
SCNN1D, SDHB, SEPHS1, SETD4, SFPQ, SH2D3A, SH2D3C, SH3TC2, SHCBP1, SKP2, SLC11A2, SLC13A2, SLC18A3, SLC19A1, SLC25A6, SMG7-AS1, SNRK, SNX29P2, SOX1, SP1, SP110, SPAM1, SPATA6, SPRED2, SRP72,
SRSF1, SRSF2, SSH3, ST8SIA2, ST8SIA4, STMN3, SUZ12, SZRD1, TAF9B, TAS2R16, TECTA, TEF, TENT5C, TEX13A, TGS1, THADA, TMEM127, TMEM140, TNNI3, TOE1, TONSL, TRAF5, TRIM23, TRMT13, TSSK1B,
TTTY2, UBE2A, UBE2C, UBE2M, UMPS, UQCC1, UQCRH, USP15, USP49, USP6, VANGL1, VPS28, XIST, YLPM1, ZNF117, ZNF221, ZNF235, ZNF24, ZNF273, ZNF345, ZNF614, ZNF639, ZNF668, ZNF79, ZSCAN32
